Organism: Homo sapiens
Source: Harmonizome dataset LINCS L1000 CMAP Signatures of Differentially Expressed Genes for Small Molecules
Set type: small molecule perturbation
Association: gene-small molecule associations by differential expression of gene following small molecule perturbation
Measurement: gene expression by L1000 assay

Increased expression (24):
TNC, CTSB, TP63, CSTA, BASP1, TSPAN5, APLP2, LIMA1, SPRR1B, EGR2, PTGS2, SPRR1A, GRB10, TCF4, NRN1, CES1, 1060P11.3, SEL1L3, SERPINI1, SERPINB13, SPRR3, SELENOP, EMX2, GPNMB

Decreased expression (30):
PEG3, CYP1B1, POSTN, P2RY14, SOX9, PDHX, FAS, EPHA3, EPCAM, COL3A1, CD24, PUF60, HLA-DQA1, TMEM97, PTGER2, MLPH, CHST15, FCER1A, IFI44L, TFF1, LTF, CEACAM1, VCAN, PYCARD, SFN,
NFIB, SULF1, CCL20, SCGB2A2, NID2

Set: BRD-K50168500_canertinib_SKBR3_3_h_0.04_um
